CPC006 A673 6H-mln4924-11.1
Homo sapiens, Enrichr library LINCS L1000 Chem Pert

Set type: genes differentially expressed after treatment with a drug or compound
Resource: https://clue.io/

Up-regulated or higher (77):
AASS ADAM17 ADCY9 ADH5 ANK2 ANKRD1 APOOL ASMTL-AS1 ASRGL1 ATRAID BABAM2 BBS9 BTF3P11 CACNB2 CAPRIN1 CBFA2T2 CD81 CDHR1 CDK13 CEBPZ CEP170 CEP85 CHD8 CLCNKB CLN3
CRB1 DBR1 DDX28 DTL DUSP11 EP300 EPB41L1 ERGIC3 ERLIN1 FEZ2 GFRA2 GNG5 GPAA1 GRN INVS ITCH ITM2B KAT7 KCNJ12 KHDRBS3 KIF18B KIF5C KLHL27 KNOP1 KRT5
LHCGR MAGOHB MELK NOTCH1 OR7C1 PCLAF PLA2G2E PLXDC1 PLXNA1 PMAIP1 PRY PTK2B PXMP2 RFX5 SGF29 SH3BP5 SIKE1 SLC22A1 SMC1A SOD2 SOX11 SPINK2 SRC SYNGR3 TEX41
TMEM258 TNFRSF4

Down-regulated or lower (57):
- NEUROG3 (neurogenin 3)
- DKFZP434A062 (uncharacterized LOC26102)
- AIMP1 (aminoacyl tRNA synthetase complex interacting multifunctional protein 1)
- APOE (apolipoprotein E)
- FOXJ3 (forkhead box J3)
- ZNF83 (zinc finger protein 83)
- HUNK (hormonally up-regulated Neu-associated kinase)
- HLA-DRA (major histocompatibility complex, class II, DR alpha)
- DICER1 (dicer 1, ribonuclease III)
- ADAMTS7 (ADAM metallopeptidase with thrombospondin type 1 motif 7)
- COL4A3 (collagen type IV alpha 3 chain)
- CA5BP1 (carbonic anhydrase 5B pseudogene 1)
- ZNF821 (zinc finger protein 821)
- CALU (calumenin)
- CBLB (Cbl proto-oncogene B)
- NRG1 (neuregulin 1)
- CD7 (CD7 molecule)
- ARID4A (AT-rich interaction domain 4A)
- UBR7 (ubiquitin protein ligase E3 component n-recognin 7)
- DNASE1L1 (deoxyribonuclease 1 like 1)
- ACOX1 (acyl-CoA oxidase 1)
- ATP13A2 (ATPase cation transporting 13A2)
- EOLA2 (endothelium and lymphocyte associated ASCH domain 2)
- CDC14B (cell division cycle 14B)
- IMPDH1 (inosine monophosphate dehydrogenase 1)
- DYRK1B (dual specificity tyrosine phosphorylation regulated kinase 1B)
- PRKACA (protein kinase cAMP-activated catalytic subunit alpha)
- TMEM230 (transmembrane protein 230)
- STX1A (syntaxin 1A)
- CORT (cortistatin)
- AKAP13 (A-kinase anchoring protein 13)
- DNTTIP2 (deoxynucleotidyltransferase terminal interacting protein 2)
- ADRA1A (adrenoceptor alpha 1A)
- AAK1 (AP2 associated kinase 1)
- LILRB3 (leukocyte immunoglobulin like receptor B3)
- NALF2 (NALCN channel auxiliary factor 2)
- DNAH17 (dynein axonemal heavy chain 17)
- KRT85 (keratin 85)
- NPAS1 (neuronal PAS domain protein 1)
- ASXL2 (ASXL transcriptional regulator 2)
- COX7B (cytochrome c oxidase subunit 7B)
- OGT (O-linked N-acetylglucosamine (GlcNAc) transferase)
- CYP3A43 (cytochrome P450 family 3 subfamily A member 43)
- ANGPT2 (angiopoietin 2)
- AGXT (alanine--glyoxylate aminotransferase)
- ENPP1 (ectonucleotide pyrophosphatase/phosphodiesterase 1)
- INPP5K (inositol polyphosphate-5-phosphatase K)
- RRP1B (ribosomal RNA processing 1B)
- APMAP (adipocyte plasma membrane associated protein)
- GAS2 (growth arrest specific 2)
- DPT (dermatopontin)
- CPNE6 (copine 6)
- CLIP1 (CAP-Gly domain containing linker protein 1)
- DHRS2 (dehydrogenase/reductase 2)
- EIF4B (eukaryotic translation initiation factor 4B)
- CD86 (CD86 molecule)
- CDKN2A (cyclin dependent kinase inhibitor 2A)
